SA-1920756
Homo sapiens, Harmonizome dataset LINCS L1000 CMAP Chemical Perturbation Consensus Signatures

Set type: small molecule perturbation
Association: gene-small molecule associations by differential expression of gene following small molecule perturbation
Measurement: gene expression by L1000 assay

Decreased expression (1):
- CHEK1 (checkpoint kinase 1)
